# BA-73-MC77_0.1uM

Organism: Homo sapiens
Source: Harmonizome dataset NIBR DRUG-seq U2OS MoA Box Gene Expression Profiles
Set type: drug perturbation
Association: gene-drug perturbation associations by differential expression of gene following drug perturbation
Measurement: gene expression by RNA-seq

Dose=0.1uM, Nolpitantium, Tachykinin NK1 Antagonists targeting TACR1 (Novartis, 108167)

Increased expression (12):
LGALS3BP, RPLP2, MYH6, COX8A, NT5DC2, RPS9, PTOV1, TIMP1, ATOX1, PSMB3, TIMM44, RPL41

Decreased expression (3):
- BUB1 (BUB1 mitotic checkpoint serine/threonine kinase)
- NR3C1 (nuclear receptor subfamily 3 group C member 1)
- KTN1 (kinectin 1)

Link: https://pubchem.ncbi.nlm.nih.gov/compound/108167
